Organism: Homo sapiens
Source: Harmonizome dataset CMAP Signatures of Differentially Expressed Genes for Small Molecules
Set type: small molecule perturbation
Association: gene-small molecule associations by differential expression of gene following small molecule perturbation
Measurement: gene expression by microarray

Increased expression (100):
- PLAGL1 (PLAG1 like zinc finger 1)
- POU4F1 (POU class 4 homeobox 1)
- XRCC6 (X-ray repair cross complementing 6)
- S100A8 (S100 calcium binding protein A8)
- CNOT9 (CCR4-NOT transcription complex subunit 9)
- GAD1 (glutamate decarboxylase 1)
- LDLR (low density lipoprotein receptor)
- ZFHX4 (zinc finger homeobox 4)
- NF1 (neurofibromin 1)
- FSCN1 (fascin actin-bundling protein 1)
- SNCG (synuclein gamma)
- ASAP3 (ArfGAP with SH3 domain, ankyrin repeat and PH domain 3)
- CFLAR (CASP8 and FADD like apoptosis regulator)
- SDC3 (syndecan 3)
- TLE2 (TLE family member 2, transcriptional corepressor)
- DPF1 (double PHD fingers 1)
- LPCAT4 (lysophosphatidylcholine acyltransferase 4)
- APOD (apolipoprotein D)
- MIA2 (MIA SH3 domain ER export factor 2)
- ABHD17B (abhydrolase domain containing 17B, depalmitoylase)
- TACR1 (tachykinin receptor 1)
- MACF1 (microtubule actin crosslinking factor 1)
- CARF (calcium responsive transcription factor)
- CASP5 (caspase 5)
- TTLL5 (tubulin tyrosine ligase like 5)
- H4C6 (H4 clustered histone 6)
- USP7 (ubiquitin specific peptidase 7)
- CACNB2 (calcium voltage-gated channel auxiliary subunit beta 2)
- ARID1A (AT-rich interaction domain 1A)
- NMT2 (N-myristoyltransferase 2)
- ARHGAP4 (Rho GTPase activating protein 4)
- UTP25 (UTP25 small subunit processome component)
- OASL (2'-5'-oligoadenylate synthetase like)
- E2F4 (E2F transcription factor 4)
- ACVR1B (activin A receptor type 1B)
- VASH2 (vasohibin 2)
- SYDE1 (synapse defective Rho GTPase activating protein 1)
- SDC2 (syndecan 2)
- FADS3 (fatty acid desaturase 3)
- ZCCHC4 (zinc finger CCHC-type containing 4)
- SH3BP2 (SH3 domain binding protein 2)
- RGS12 (regulator of G protein signaling 12)
- NKX3-2 (NK3 homeobox 2)
- HDAC11 (histone deacetylase 11)
- ALDH4A1 (aldehyde dehydrogenase 4 family member A1)
- COL1A1 (collagen type I alpha 1 chain)
- ZIC3 (Zic family zinc finger 3)
- NRSN2 (neurensin 2)
- LPAR4 (lysophosphatidic acid receptor 4)
- PIM2 (Pim-2 proto-oncogene, serine/threonine kinase)
- MUC1 (mucin 1, cell surface associated)
- TK2 (thymidine kinase 2)
- NFKBIL1 (NFKB inhibitor like 1)
- ELSPBP1 (epididymal sperm binding protein 1)
- SLIT2 (slit guidance ligand 2)
- JUN (Jun proto-oncogene, AP-1 transcription factor subunit)
- IGFBP5 (insulin like growth factor binding protein 5)
- ACAP1 (ArfGAP with coiled-coil, ankyrin repeat and PH domains 1)
- RABGAP1 (RAB GTPase activating protein 1)
- SRPX (sushi repeat containing protein X-linked)
- NCBP1 (nuclear cap binding protein subunit 1)
- POLL (DNA polymerase lambda)
- ADM (adrenomedullin)
- UBE3A (ubiquitin protein ligase E3A)
- PDE3B (phosphodiesterase 3B)
- LAMA2 (laminin subunit alpha 2)
- TRIM36 (tripartite motif containing 36)
- SMTN (smoothelin)
- KIDINS220 (kinase D interacting substrate 220)
- KLHL24 (kelch like family member 24)
- B4GALT1 (beta-1,4-galactosyltransferase 1)
- ZNF652 (zinc finger protein 652)
- SUZ12P1 (SUZ12 pseudogene 1)
- ASPN (asporin)
- MTMR8 (myotubularin related protein 8)
- COL10A1 (collagen type X alpha 1 chain)
- PLCB3 (phospholipase C beta 3)
- APOM (apolipoprotein M)
- PARD3 (par-3 family cell polarity regulator)
- COL9A3 (collagen type IX alpha 3 chain)
- TMEM45A (transmembrane protein 45A)
- RSPH14 (radial spoke head 14 homolog)
- TBX19 (T-box transcription factor 19)
- PCDHGA10 (protocadherin gamma subfamily A, 10)
- PLCH1 (phospholipase C eta 1)
- PDCD4 (programmed cell death 4)
- FSTL1 (follistatin like 1)
- MTSS2 (MTSS I-BAR domain containing 2)
- PI4K2A (phosphatidylinositol 4-kinase type 2 alpha)
- MAOB (monoamine oxidase B)
- NGLY1 (N-glycanase 1)
- UTRN (utrophin)
- BTBD7 (BTB domain containing 7)
- TAF5L (TATA-box binding protein associated factor 5 like)
- AJAP1 (adherens junctions associated protein 1)
- TAF9B (TATA-box binding protein associated factor 9b)
- MYL4 (myosin light chain 4)
- PPP4R4 (protein phosphatase 4 regulatory subunit 4)
- PRKACA (protein kinase cAMP-activated catalytic subunit alpha)
- HEG1 (heart development protein with EGF like domains 1)

Decreased expression (97):
ADAM15 ADIRF ADRA2C ALDH1A3 ALOX12P2 ARHGEF26 ARMC7 ATF3 B4GALNT1 CASP3 CEMIP2 CENPQ CEP97 CHST10 CIC CISH CLCN5 CLEC16A CNP CORO2A CRLF1 DEAF1 DHX35 EFNA3 ELOVL4
FAM86C1P FCHSD2 FKBP14 FOXRED2 FPGS GPR87 GPX2 HIRA HSD17B1 HSD17B11 IFT70A IRF7 IRF9 KLHL26 KRT86 LIN37 LRP5 LRP5L LRRC20 LYPLA2P1 LYRM9 LZTR1 MAFB MAGEH1 MATK
MTCL1 MTMR12 NSMF OR7E47P PARP16 PCDHB3 PGP PIK3R2 POR PPP1R13L PRRG1 RAMP1 RAPGEFL1 RFTN1 RIN2 RNF126 RNF126P1 RPAP1 RPGR RPS6KA1 RRAGB SIRT6 SKA1 SLC25A22 SLC25A23
SLC29A2 SLC38A12 SLC46A3 SLC66A2 SPECC1L SPSB1 STX5 SULT2B1 SUV39H1 TARP TEDC2 TMA16 TNS2 TPST1 TRAIP TRIM66 TTBK2 TUBGCP5 ZCWPW1 ZMYM3 ZNF165 ZNF219

Gene set: eucatropine-3416
